Organism: Homo sapiens
Source: Harmonizome dataset CM4AI KOLF21J CRISPRi Gene Perturbation Atlas
Set type: gene perturbation
Association: gene-gene perturbation associations by differential expression of gene A following perturbation of gene B
Measurement: gene expression by RNA-seq

Increased expression (221):
PRKAG3, SCGN, ADGRE1, ALOX15, IGFL3, KLRK1, SPINK4, CAMP, HCRTR1, PRSS41, CHRNG, FGF21, LRRD1, ACTRT1, FPR3, TBX22, ARHGDIG, NTRK1, SLC6A18, ENPP6, CD5, PDE6C, HORMAD1, NOD2, KCNE4,
KCNE1, LACTBL1, PNOC, CRYGS, IL2RA, OVCH2, NWD2, DDX53, MS4A15, OR1L8, GUCY2F, CRISP2, OSR2, CDKN2B, LRRC55, AIFM3, BMP8A, GFAP, OPRL1, TRAT1, ST8SIA4, LOC124900192, ANGPTL8, GOLGA6L7, GIPC3,
PNLIPRP3, LDB3, HTRA4, OR6F1, MUSTN1, TRIM31, TMEM275, PLAAT4, CFAP157, SPMIP11, EXOC1L, DPEP2NB, FAM240A, H4C14, UBE2L5, MAJIN, H2BW2, TMEM270, ASB4, OSTN, CXCL14, ULBP3, CLIP4, MAG, CFAP99,
PCDHB11, PTPRQ, RLBP1, DNAI2, CCDC92, TLR7, PGC, NDP, SDR16C5, LGSN, GPR85, PLEK2, FMR1NB, SASH3, CCR3, APOBEC4, DDX43, ACKR3, ERICH3, GPR142, CSTA, GPR150, IGIP, EFCAB9, DQX1,
SERPINB11, FATE1, MR1, ENDOU, LPAR5, PLET1, ADAM12, PCDHAC1, TSPAN32, CST5, HSPB2, PCDHGB2, KRT4, BTNL2, ARR3, PHGR1, TEKT1, RGCC, BRDT, DLX3, VAV1, FBXO40, C20orf144, CHRNA1, LRRC19,
IL40, PSKH2, MAP3K19, KAZALD1, SLC52A1, RGS4, AKNAD1, PAGE4, PGR, MAMLD1, PEBP4, AMN, KRTAP9-9, TMPRSS13, GOLGA8O, ZNF319, CYP3A43, TGM3, TGM1, SDSL, GPD1, ADGRD1, PRELP, EIF4E1B, LPO,
DCST1, NFE2, POTEF, GLT6D1, SMPD1, CD226, TECRL, ABCA10, PTPN7, TMEM45B, ZPBP, ART1, PFKFB1, CXCL3, LYSMD1, SMIM47, MBP, MYO16, EIF4G2, KAT5, AKAP8L, ZKSCAN3, ATXN7L3B, PDE1C, TYMP,
TRA2B, TSFM, GOPC, NEU4, HRAS, F7, SERPINB3, SLC35E4, POLR2M, LPCAT1, MAP3K2, FKBPL, NF2, NAMPT, AKAP1, GNRHR, RLN1, UFSP2, ARHGAP31, PEG10, ALDH9A1, PTPRD, PMP22, CFAP52, POF1B,
MOGAT3, KRI1, SEMA6C, BCKDK, MED14, AP3M2, ARF3, AGPAT4, TST, ZNF684, AFF1, AGO1, SYNDIG1, CHPF, PIP4K2A, SGCZ, ABITRAM, HMCES, SNURF, TNFAIP8, EDA

Decreased expression (71):
TNFSF13, TMEM43, ACTR3C, FHIT, SPDYE2B, KCNK10, NOXO1, GLIPR1L2, DNAH2, PLA2G10, SLC60A1, ZNF491, ISM2, FTCD, TXLNB, PRSS51, MGAM, SPHK1, SYNPO, CDH15, KLK14, S100A14, SLC14A2, IGFBP3, SFRP4,
BAIAP3, EPHA10, WIF1, CCDC178, NEK8, ELAVL2, ANKRD36C, SASH1, MTMR3, NDUFB4, SLC35A5, TRIM4, RPL13, ZNF214, ZNF641, BANP, PLEKHA6, STN1, ATP4A, CCND1, SMIM3, PCOLCE, S1PR5, PPP4R1, GSG1L,
PWWP3B, FGF22, SARS2, CLDN1, RNF8, HS3ST1, PHB2, ALG1L2, GAD1, DNAJC28, RRM2B, NEK1, SAXO2, PNPLA8, ELMOD2, MBOAT1, IFNGR1, PURA, PNPO, ALYREF, KCTD13

Set: ING2
inhibitor of growth family, member 2. This gene is a member of the inhibitor of growth (ING) family. Members of the ING family associate with and modulate the activity of histone acetyltransferase (HAT) and histone deacetylase (HDAC) complexes and function in DNA repair and apoptosis. Alternative splicing results in multiple transcript variants. [provided by RefSeq, May 2014] (NCBI Entrez Gene Database, 3622)
